Organism: Homo sapiens
Source: KEA3, L1000FWD kinase drug targets library
Content: genes that change under drugs that target the kinase (L1000)

Genes (409):
AKR1B10, STC2, IRF1, LYZ, CSTA, RPL36AL, SFRP4, THBS1, CCND2, COMP, AZGP1, LCN2, CFB, RMND1, PLAAT4, SYNM, LIMCH1, IFI44, SLC39A8, RERE, CKB, KYNU, SFTPD, RHOQ, CPD,
POLE3, MAB21L2, KLHL24, L1CAM, ANGPT1, RGS20, ANP32A, GREM1, TENT5A, CLCA4, CSRP1, DDX3X, C2CD2, SFTPC, VCAN, MAMLD1, MAT2A, TUBA1A, CLIC4, IKZF1, FKBP11, CYB5R2, MYH10, EIF2S3, GRB10,
ROBO1, FXR1, NUP85, ARNT2, CERS6, RFX5, C2CD5, CD40, ADAM17, RAD1, CPSF1, IFI44L, CTSZ, CYP1A2, C1QA, GNAS, CD44, CASP1, PEG10, CALR, LORICRIN, ZFP36L2, TM4SF4, SFTPA2, UBE2G2,
BIN1, COL4A3, S100P, AKR1C2, CAP2, CYP1B1, NIP7, PHLDA2, TMEM176B, IL6ST, ALB, NANOG, TSPAN5, C1R, MDK, MAN1A1, PSMD2, KRT19, HOXC6, AKR1C1, GPM6B, PGGHG, FOLR1, SCGB1A1, GPX2,
PLA2G2A, CALD1, SPP1, EPS8, KCTD12, CASP2, CHMP4A, HIVEP2, CNN3, WDR7, NME1, SLC38A1, LRIG1, GLUL, EGR3, LPCAT1, HOMER1, CPNE3, FGR, SEC22B, FKBP1A, LRRFIP1, DHRS2, UGDH, AP1S2,
TULP4, RAB5C, EPAS1, TRIB2, COL14A1, PLBD1, GDF3, APH1A, DLD, CD24, MAFB, GUSBP3, GLUD1, APOC3, CNPY3, CTNNB1, STOM, FGFR3, MX1, RND3, SEMA3C, TGIF1, CCR1, SERPINE2, PSENEN,
MRPL20, HNMT, FABP4, ATP8B1, PALM, MARCKS, ADRA2A, F2RL1, SLC2A3, CASK, MAN1C1, TEAD4, PAPSS2, CTDSPL2, SLPI, ISOC1, MBP, STX1A, RAN, TCIRG1, SLC39A14, ELOVL5, DHDDS, FLG, PALLD,
PEG3, TNS3, ME1, TCTA, ZFHX4, DRAM1, LTBP1, FABP5, ITPR3, ZFAND6, ESR1, ELF5, ATP6V1C1, ANK2, TMX1, NR2F2, C4BPA, HERC6, IFI6, ARPC4, COL5A2, VASP, AP1S1, CRLF1, AMBP,
TNFAIP8, BBOX1, IFIT1, CCN3, DGAT1, ERLIN2, ACP5, FLRT2, HOXC10, DEFA4, PDE4B, DMD, GJA1, NR2F6, SPINK1, MICAL2, GATA6, CELF2, DDIT3, TCEAL9, NIBAN1, PSMA3, HSPA6, PRR11, E2F2,
FCGBP, KRT15, REG3A, OAS3, SERBP1, SPINK2, NUTF2, DNAJC1, NEFM, CD1E, YWHAE, LGR5, FGFR2, OAT, RARRES1, RNF167, CASP10, RTN1, TLR4, NHERF1, MCOLN1, VEGFA, AHCYL1, LAMP3, SEPTIN10,
H3-3B, NFATC3, ETV1, TTN, LUM, CAST, VAT1, AK4, TBCD, ARG1, TNNT1, DDX10, PER3, TPSB2, DMXL2, SPINT2, GOLM1, PCDH9, HNRNPM, EPHA3, IGF1R, KMO, APOA1, KCNMA1, LTBP4,
ANP32E, APOB, CHI3L1, ACE2, CDH1, AP2M1, BAZ1A, MMD, DNAJA3, IRF4, ZFAND5, MOCOS, WT1, PTGER3, YARS1, CORO1A, NEB, DAB2, EIF5A, LTBP3, SLC1A4, FST, AGR2, GABPB1-IT1, SERPINA1,
NLRP2, SLC6A14, POSTN, HNRNPL, MAPRE2, CYP1A1, GLDC, ATP5PD, GALNT14, IGF1, SDF4, IGFBP2, MEF2C, MME, UBE2E1, MICALL1, PRRX1, TTC3, SCNN1A, SDC2, TIAM1, TUBB4B, MS4A4A, ORM1, STEAP1,
CEP57, SCGB2A1, METAP2, PGAP1, FXYD2, CLC, ADGRF5, CCPG1, GABRP, ASNS, TIPARP, OLFM4, TPSAB1, MSLN, DEPTOR, EDNRB, DBT, PLK1, SLC25A14, PDCD6, FZD7, IKBKE, GOLPH3, SUV39H1, TXN,
ITPRID2, BEX3, DKK1, TGFBR2, SGK1, GUSB, SRSF6, GGA2, SPON1, HNRNPH1, ITPKA, MAB21L1, LAMC1, PTPN13, ARHGDIA, MED13L, INSM1, NME4, PLK2, SKP2, YWHAB, MARCHF6, HMGCS1, RPS6KA2, FCER2,
PABPN1, CIDEC, ID4, PRSS23, VPS28, TIMP3, AGT, UQCRB, CNTNAP2, TCEA1, ARMCX1, PRKCI, APOBEC3B, PJA1, ENSA, OAS1, GREB1, BASP1, PLPP3, RHOBTB3, SFTPB, SWAP70, GPNMB, SST, FBLN1,
ISG15, COL15A1, MMP9, PROCR, HOXA5, CBS, SPTBN1, TRPM4, SSR3

Set: AURKA.AURKB.EGFR.FGFR1.FGFR2.KDR.PDGFRA.PDGFRB CPC006 MCF7 24H:BRD-K55966568-001-01-3:6
